Collateral Nad Dependence Reactive GSE123596 1
Mus musculus, Enrichr library RNAseq Automatic GEO Signatures Mouse

Study: GSE123596
Set type: genes differentially expressed between conditions of a GEO RNA-seq study

Up-regulated or higher (250):
Snta1, C920009B18Rik, Cfp, Fgr, Ptges, Mnmip1, Hexim1, Trem1, Nod2, Igsf8, Rilpl2, Tmprss11b, Pgap6, Odad4, Tnip1, Htra1, Arl5c, Mocs1, Nfxl1, Peli3, Nupr1, Prkar2b, Gch1, Tbrg1, Fam219a,
Ampd3, Rnpep, Smg8, Igsf6, Eno2, Ly86, Sap30, Ikbke, Lad1, H2-M2, Eif4e, Ggh, Tfe3, Gpr68, Cdh5, Vasp, Rhou, Gpr84, Dio2, Pld4, Arhgef2, Gramd1a, Cd55, Ik, Sdc1,
Sh3gl1, Btnl10, Tmem185b, Slc39a13, Gm29094, Samsn1, Hdgf, Lox, Slco4a1, Ccl22, Trp53rka, Orai2, Gngt2, H2-Q5, Tmem119, Ifnar2, Gm18445, Ugdh, Csf3, Fabp5, Mcl1, Adam17, Synpo2, Ust, Il1b,
Surf4, 4933430I17Rik, Acp5, Ddx28, Dhrs1, Sh3bp5, St3gal1, Nr1d1, Bcl2a1a, Ptprm, Sirpb1a, Ift57, Serpinb2, Tnfaip8, Oaf, Ugt1a6a, Vps72, P2ry2, Syn1, Rap2b, Pik3ca, Fli1, Grn, Atp6v1e1, Tspyl3,
Sel1l3, Tnfrsf8, Slc25a33, Mmp14, Apoc2, Irak3, Wtap, Zfp558, Nucb2, Itpkb, Psma6, Tlr2, Xylt2, H2-Q7, H3f3a, Sh3bp1, Fabp3, Slc15a4, Elk3, Tmem171, Bcam, Mcemp1, Trim29, Klf3, Tmem39a,
Traf1, Spic, Zfp719, Nr1h3, Ifnar1, Pik3r5, Il6, Ppp4r2, Col27a1, Mllt6, Gas7, Nuak1, Cxcl1, Ell2, Ezr, Ube2f, Snrnp35, Cd33, Psmd10, Gm19026, Gdpd1, Cxcl2, Sh2b2, Fkbpl, Ethe1,
Src, Htr2b, Spaca6, Pilra, Flrt3, Dennd2a, Slc39a14, Slc13a3, Cryba4, Bri3, Cln3, Tnfrsf1b, Arrb2, Plbd2, Eif6, Ptx3, Abi3, Fermt3, Il1a, Sra1, Bmp1, Clec4a1, Med21, Lcn2, Clptm1,
Hp, Ecm1, Atp6v0b, Bcl2a1d, Siglece, Ankrd13d, Adora2a, Acsl5, Tmem38b, Gm21370, Ebi3, Zfand2b, Jag1, Vcam1, Adora2b, Fpr1, Nectin2, Plekha1, Plat, Six5, Polr3d, Rin2, Grk2, Ppfia3, Ifnb1,
Clcf1, Msr1, Cav1, Ctu1, Tlr1, Mcfd2, Tusc1, Map4k4, Gpr85, Itgam, Eva1b, Slc25a51, Rab32, Angpt2, Gcnt2, Clec4e, Mrpl52, Gstm2, Sirpb1c, Zfp607a, Cd302, Trem3, 2510009E07Rik, Mrpl39, Rtn2,
Nadk, Snx18, Rnf149, Lin37, Ms4a7, Ppm1h, Gstt1, Fscn1, Pld1, Ikbkb, Cacnb3, Slc7a7, Mefv, Cxcl3, Zfp658, Ppp1r12b, Slc6a12, Zeb1, Foxp4, Rbpj, Rhog, Dmxl2, Tmem178, P2ry6, Cop1

Down-regulated or lower (250):
Rad1, Lrig3, Zfp317, Enc1, Rhebl1, Btbd2, Slc18a1, Srl, Rin1, Fyn, Brip1, Epm2a, Gtf2e1, Bod1, Ccnd1, Oxct1, Pm20d1, Wdr76, Pdss1, Selenoi, Zfp664, Pdpr, Rab3d, Rprd1b, Cyb5d1,
Zfp777, Tbc1d2, Psat1, Agk, Dars2, Unc13b, Btbd1, Zyx, Clec7a, Mtfr2, Nphp3, Uaca, Emd, Thtpa, Zfp36l2, Gnpnat1, Ankrd10, Suv39h2, Kyat3, Tsc1, Phrf1, Serpinb6b, Tdp2, Suv39h1, Ccne1,
Rab38, Zfp125, Cep76, Ran, Fhod3, Haspin, Zcchc8, Cdon, Tnfrsf21, Ints3, B3gnt7, Sccpdh, Otud4, Pdk1, Nudt15, Nprl3, Plpp2, Sptbn1, Slc25a16, Alg6, Bambi, Espn, Psip1, Oxnad1, Gpr146,
Gm4924, Nras, Mbd4, Adam10, Jmy, Etfdh, Usp1, Dipk1a, Clcn3, Gtf3c3, Mks1, Dtd1, Zfpm1, 2610021A01Rik, Taf6, Fam76b, Zc3h4, Plp2rt, Thap2, Dnajb14, Unc5a, Synpo, Hyls1, Tmtc4, Pi4ka,
Fbxo21, Xpnpep3, Dna2, Zpbp, Gvin-ps5, Kpnb1, Elmo2, Cbarp, Smarcad1, Vgll4, Rabl2, Stard8, Lrrcc1, Galnt7, Nudt12, Nom1, Tbl2, Bri3bp, Trim68, Trappc11, Igf2bp3, Dusp18, Pigf, Clybl, Impa2,
Haus2, Ints5, Tctn3, Cytip, Ube2d1, Alms1, Sgsm2, Gnl3l, Nfyb, Zbed3, Cldn12, Zfp382, Phf6, Dhfr, Amz1, Glce, Tmc6, Slc16a1, Parp2, Smco1, Uri1, Xndc1, Dele1, Pheta1, Smagp,
Tbpl1, Rwdd4a, Magee1, Ankrd49, Ddi2, Pgap4, Ro60, Scrn3, Shld2, Myo1d, Srsf2, Slc20a2, Rnase6, Zfp951, Zmat1, Cpt2, Tm6sf1, Tmem253, Pmvk, Cdan1, Usp28, Gm1818, Tlcd3a, Pxmp2, Arhgap5,
Fam217b, Tmc8, Il6st, Galnt10, Zfp961, Ralgapa2, Tfeb, Hnrnpa2b1, Kbtbd6, Thoc3, Socs6, Edil3, Fhdc1, Rbl1, Ski, Ptgr3, Ubr7, Pradc1, Nemp2, Hacd1, Rtf1, Bltp2, Pik3c3, Nxf1, Casp2,
Maz, Smco4, Riox1, 2310022B05Rik, Tmem209, Cdkl2, Eif4enif1, Wdhd1, Ctcf, Zfp398, Afg3l2, Prps1l3, Zfand1, Tpx2, Zfp422, Fzd7, Slc60a2b, Rnf168, Prkca, Pskh1, Stx17, Nasp, Cdkn2a, Cyp39a1, Nsmce4a,
Slc66a2, Nsd2, Atm, Nemp1, Tmem107, Kitl, Ppp1r3d, Setx, Fam111a, Rnaseh2b, Gclc, Mthfd1l, Atg16l1, Nlrp10, Wee1, Havcr2, Lrrc40, Exd1, Rnf167, Armc10, Hdgfl3, Mlycd, Zc3hav1l, Lss, Rap1gap2
